# CDK9 DRUGINHIBITION HUMAN GSE48258 SAMPLE 1953

Organism: Homo sapiens
Source: KEA3, kinase perturbations GEO library
Content: genes that change after a single kinase is perturbed (GEO study)

Genes (350):
ACP5, ACSL1, ACTR2, ADAM28, ADGRE5, ADM, ALDOA, ALOX5AP, ANP32E, ANXA2, ANXA7, AP1S3, AQP9, ARF6, ARHGAP25, ARHGDIB, ARL6IP1, ARL6IP5, ARL8B, ARMCX6, ARPC2, ARPC5, ARRDC3, ATP1B3, ATP5F1B,
ATP6V0D1, ATP6V0E1, ATP6V1A, ATP6V1F, AZIN1, BANP, BCAT1, BCL2, BCL2L11, BHLHE40, BIRC2, BIRC3, BLOC1S2, BNIP3L, BTG2, BZW1, C6orf62, CALM2, CAST, CCL20, CCL4, CCR7, CCT2, CD164, CD44,
CD47, CD53, CD55, CD58, CD63, CD70, CD74, CD79A, CD83, CD99, CDC42SE2, CDK2AP1, CDKN1B, CEMIP2, CEP170, CFLAR, CHCHD2, CIAO2B, CIB1, CLEC2B, CLIC1, CMSS1, CMTM6, COL9A3, COPB1,
CORO1C, COXFA4L3, CRELD2, CREM, CRYBG1, CS, CXCL3, CXCL8, CXCR4, CXCR5, CYSTM1, CYTIP, DARS1, DAZAP2, DDIT4, DDX21, DDX47, DEGS1, EIF4A1, EIF4H, ELK3, EMP3, ENC1, ENO1, ENO2,
EPS15, ERH, EVI2B, EZR, FNBP1, FTH1, FTH1P5, FYTTD1, G3BP2, GABARAPL2, GAPDH, GGA2, GNA13, GNB1, GPR132, GPR183, H3P6, H4C3, HERPUD1, HIF1A, HILPDA, HLA-A, HLA-B, HLA-C, HLA-DQA1,
HLA-DRA, HLA-DRB1, HLA-DRB3, HLA-DRB5, HLA-F, HLA-G, HLA-J, HMGN1, HNRNPC, HNRNPK, HPCAL1, HSP90B1, HSPA1A, HSPH1, ID3, IER3, IER5, IFI16, IFNGR2, IGKC, IGKV1-5, IGKV1D-8, IL1B, IL2RA, IL2RG,
INSIG2, IQGAP1, IRF2BPL, ISCU, ISG15, ITPKB, IVNS1ABP, KCTD20, KDM2B, LAMP1, LAMTOR5, LAPTM4A, LAPTM5, LDHA, LGALS1, LINC01215, LOC100190986, LOC100505937, LOC100510649, LRRFIP1, LTAP1, LYSMD2, MAN1A1, MARCKSL1, MAT2B,
MIF, MIR1244-3, MIR155HG, MORF4L1, MRFAP1, MRPL15, MSN, MYL12B, MYL6, NAA50, NACA4P, NAGK, NCOA4, NDRG1, NDUFA12, NEK7, NFKB1, NFKBIZ, NONO, NOP10, NR4A2, OAZ1, ODC1, OXSR1, P2RY10,
P4HA1, PARK7, PARP4, PCNP, PDCD10, PDE4B, PEA15, PFDN5, PFKFB3, PGAM1, PGK1, PGM1, PIM3, PJA2, PKM, PLP2, PPIA, PPIF, PPP1CA, PPP1CB, PRDX1, PRKAR1A, PRNP, PRR11, PSMA6,
PSMB4, PSMD10, PTGES3, PTMAP5, QNG1, RAB10, RAB8B, RAN, RAP1B, RASSF2, RASSF3, RASSF5, RBPJ, RBX1, REL, RESF1, RFTN1, RGPD5, RGPD8, RHOA, RHOH, RILPL2, RNF145, RPL11, RPL12,
RPL13AP6, RPL3, RPL36A, RPL6, RPL7A, RPL9, RPLP0, RPLP0P6, RPS14P3, RPS15, RPS2, RPS26, RPS4Y1, RPS6, RPS9, RUBCNL, S100A10, SAMSN1, SAT1, SDCBP, SEC11A, SELENOK, SELENOT, SERINC1, SH2B3,
SIDT1, SKP1, SLA, SLBP, SLC16A4, SLC25A3, SLC2A14, SLC2A3, SLC38A1, SLC38A2, SMG1P5, SNHG6, SNRPB, SNRPG, SNX9, SOD2, SPCS2P4, SPPL2A, SRGN, SRP14, SRP68, SRPRA, SRSF9, SSR4, ST6GAL1,
SYAP1, SYNE3, SYNGR2, SYPL1, TAF1D, TAGAP, TAGLN2, TBC1D9, TBCA, TENT5C, TESC, THAP9-AS1, TIMP1, TM9SF2, TMBIM6, TMED2, TMEM123, TMEM165, TMEM50A, TMX2, TNFAIP3, TNFAIP8, TPI1, TRAM1, TRAPPC8,
TRBC2, TRMT112, TUBA1B, TUBA1C, TXNDC5, UBB, UBC, UBE2N, VIM, VMP1, WASHC4, WFDC21P, WSB1, XPO1, XRCC6, YWHAE, YWHAG, YWHAQ, YWHAZ, ZBTB18, ZC3H12D, ZNF267, ZNF331, ZNF665, ZSWIM6
